BF-29-LU75_1uM
Homo sapiens, Harmonizome dataset NIBR DRUG-seq U2OS MoA Box Gene Expression Profiles

Dose=1uM, Voxelotor, Hemoglobin Subunit beta (Sickle Cell Anemia Variant) Polimerization Inhibitors targeting HBB (Novartis, 71602803)

Link: https://pubchem.ncbi.nlm.nih.gov/compound/71602803
Set type: drug perturbation
Association: gene-drug perturbation associations by differential expression of gene following drug perturbation
Measurement: gene expression by RNA-seq

Increased expression (56):
LGALS3BP, UBA1, TIMP1, KRT81, DNAJA1, TUBB, CMTM3, LMNA, ARF5, NDUFA3, PRAF2, COX6B1, PPP2R1A, THOC6, COX8A, SCAND1, SSR4, YIF1A, COX7C, PTOV1, CTSD, LGALS1, IFITM3, MICOS13, TMEM258,
CORO1C, NDUFA11, SNRPB, PEF1, ROMO1, OLFML3, ATOX1, MRC2, PHPT1, KRT17, AP2S1, RPS15, CD81, HSPB1, MICALL1, SIVA1, FAAP20, PFN1, TAC4, HMGA1, NDUFA13, SEC61A1, RPL18A, MT1E, LAS1L,
PFDN2, BSG, F12, RPL37A, BOP1, PRMT1

Decreased expression (149):
- RPL11 (ribosomal protein L11)
- EIF3I (eukaryotic translation initiation factor 3 subunit I)
- NME1-NME2 (NME1-NME2 readthrough)
- RPS17 (ribosomal protein S17)
- HACD3 (3-hydroxyacyl-CoA dehydratase 3)
- GNAS (GNAS complex locus)
- DHRS2 (dehydrogenase/reductase 2)
- RPS12 (ribosomal protein S12)
- PRAME (PRAME nuclear receptor transcriptional regulator)
- LAMTOR5 (late endosomal/lysosomal adaptor, MAPK and MTOR activator 5)
- CLPTM1L (CLPTM1 like)
- EEF1A1 (eukaryotic translation elongation factor 1 alpha 1)
- RPL27A (ribosomal protein L27a)
- CCDC51 (coiled-coil domain containing 51)
- RPL7A (ribosomal protein L7a)
- SEC13 (SEC13 homolog, nuclear pore and COPII component)
- RPL30 (ribosomal protein L30)
- SPATS2L (spermatogenesis associated serine rich 2 like)
- RPL34 (ribosomal protein L34)
- RPS20 (ribosomal protein S20)
- PCNA (proliferating cell nuclear antigen)
- COX15 (cytochrome c oxidase assembly factor COX15)
- HNRNPA2B1 (heterogeneous nuclear ribonucleoprotein A2/B1)
- VIM (vimentin)
- SLC19A1 (solute carrier family 19 member 1)
- RPL12 (ribosomal protein L12)
- ATP5PO (ATP synthase peripheral stalk subunit OSCP)
- ARHGAP10 (Rho GTPase activating protein 10)
- CDKN2C (cyclin dependent kinase inhibitor 2C)
- SEC61B (SEC61 translocon subunit beta)
- UBE2L6 (ubiquitin conjugating enzyme E2 L6)
- DNPEP (aspartyl aminopeptidase)
- SMYD2 (SET and MYND domain containing 2)
- EEF1D (eukaryotic translation elongation factor 1 delta)
- RPS11 (ribosomal protein S11)
- PSMB5 (proteasome 20S subunit beta 5)
- S100A10 (S100 calcium binding protein A10)
- ITGAE (integrin subunit alpha E)
- CDK13 (cyclin dependent kinase 13)
- SRSF9 (serine and arginine rich splicing factor 9)
- GRK3 (G protein-coupled receptor kinase 3)
- COX6C (cytochrome c oxidase subunit 6C)
- CYTH1 (cytohesin 1)
- HINT1 (histidine triad nucleotide binding protein 1)
- RBM23 (RNA binding motif protein 23)
- PDF (peptide deformylase, mitochondrial)
- EPB41L2 (erythrocyte membrane protein band 4.1 like 2)
- ICMT (isoprenylcysteine carboxyl methyltransferase)
- ACAA1 (acetyl-CoA acyltransferase 1)
- RPS23 (ribosomal protein S23)
- DHX38 (DEAH-box helicase 38)
- SEC14L1 (SEC14 like lipid binding 1)
- C1QBP (complement C1q binding protein)
- HNRNPD (heterogeneous nuclear ribonucleoprotein D)
- ADA (adenosine deaminase)
- RPL6 (ribosomal protein L6)
- RPL23 (ribosomal protein L23)
- SLTM (SAFB like transcription modulator)
- RPS27A (ribosomal protein S27a)
- MPLKIP (M-phase specific PLK1 interacting protein)
- PRDX3 (peroxiredoxin 3)
- BRD3OS (BRD3 opposite strand)
- RPLP0 (ribosomal protein lateral stalk subunit P0)
- YIPF1 (Yip1 domain family member 1)
- NCOR1 (nuclear receptor corepressor 1)
- PCLAF (PCNA clamp associated factor)
- TEX10 (testis expressed 10)
- KHDRBS3 (KH RNA binding domain containing, signal transduction associated 3)
- CPSF7 (cleavage and polyadenylation specific factor 7)
- STMN1 (stathmin 1)
- RXYLT1 (ribitol xylosyltransferase 1)
- RPL10A (ribosomal protein L10a)
- CHCHD2 (coiled-coil-helix-coiled-coil-helix domain containing 2)
- NBEAL1 (neurobeachin like 1)
- RSL24D1 (ribosomal L24 domain containing 1)
- TPT1 (tumor protein, translationally-controlled 1)
- SNRPC (small nuclear ribonucleoprotein polypeptide C)
- RPL9 (ribosomal protein L9)
- RPL32 (ribosomal protein L32)
- PGAM4 (phosphoglycerate mutase family member 4)
- KHDC1 (KH domain containing 1)
- TTF2 (transcription termination factor 2)
- PGM1 (phosphoglucomutase 1)
- CNBD2 (cyclic nucleotide binding domain containing 2)
- MTCH1 (mitochondrial carrier 1)
- RMDN3 (regulator of microtubule dynamics 3)
- TPGS1 (tubulin polyglutamylase complex subunit 1)
- NFKBIA (NFKB inhibitor alpha)
- SRSF3 (serine and arginine rich splicing factor 3)
- ANXA8L1 (annexin A8 like 1)
- CDH13 (cadherin 13)
- FBL (fibrillarin rRNA 2'-O-methyltransferase)
- YWHAE (tyrosine 3-monooxygenase/tryptophan 5-monooxygenase activation protein epsilon)
- TUBB2A (tubulin beta 2A class IIa)
- PCNP (PEST proteolytic signal containing nuclear protein)
- ACTN1 (actinin alpha 1)
- SMIM10L1 (small integral membrane protein 10 like 1)
- CREB5 (cAMP responsive element binding protein 5)
- SLC9A3 (solute carrier family 9 member A3)
- SUN3 (Sad1 and UNC84 domain containing 3)
- CD46 (CD46 molecule)
- EIF1 (eukaryotic translation initiation factor 1)
- TMEM245 (transmembrane protein 245)
- BLOC1S4 (biogenesis of lysosomal organelles complex 1 subunit 4)
- RBMXL1 (RBMX like 1)
- STARD8 (StAR related lipid transfer domain containing 8)
- TFDP1 (transcription factor Dp-1)
- METTL4 (methyltransferase 4, N6-adenosine)
- RPL4 (ribosomal protein L4)
- TMEM161A (transmembrane protein 161A)
- ACTG1 (actin gamma 1)
- RPL36AL (ribosomal protein L36a like)
- ACP6 (acid phosphatase 6, lysophosphatidic)
- LAP3 (leucine aminopeptidase 3)
- RPS8 (ribosomal protein S8)
- ATP1B1 (ATPase Na+/K+ transporting subunit beta 1)
- ANP32E (acidic nuclear phosphoprotein 32 family member E)
- AMOTL2 (angiomotin like 2)
- PXMP2 (peroxisomal membrane protein 2)
- SAP30L (SAP30 like)
- RPL27 (ribosomal protein L27)
- MRPL49 (mitochondrial ribosomal protein L49)
- MCM3 (minichromosome maintenance complex component 3)
- SRPRB (SRP receptor subunit beta)
- CTDSPL2 (CTD small phosphatase like 2)
- ERO1A (endoplasmic reticulum oxidoreductase 1 alpha)
- HINFP (histone H4 transcription factor)
- HMGN3 (high mobility group nucleosomal binding domain 3)
- MRPL15 (mitochondrial ribosomal protein L15)
- UBAC1 (UBA domain containing 1)
- MEA1 (male-enhanced antigen 1)
- TTPAL (alpha tocopherol transfer protein like)
- ING4 (inhibitor of growth family member 4)
- IPPK (inositol-pentakisphosphate 2-kinase)
- STK38 (serine/threonine kinase 38)
- VDAC1 (voltage dependent anion channel 1)
- COX11 (cytochrome c oxidase copper chaperone COX11)
- C1orf50 (chromosome 1 open reading frame 50)
- PTPRN (protein tyrosine phosphatase receptor type N)
- DCLRE1C (DNA cross-link repair 1C)
- RMDN1 (regulator of microtubule dynamics 1)
- RPL8 (ribosomal protein L8)
- NDC1 (NDC1 transmembrane nucleoporin)
- KBTBD4 (kelch repeat and BTB domain containing 4)
- MAGEA3 (MAGE family member A3)
- XRCC6 (X-ray repair cross complementing 6)
- HSPA1A (heat shock protein family A (Hsp70) member 1A)
- CDC25C (cell division cycle 25C)
- PFDN1 (prefoldin subunit 1)
